Organism: Homo sapiens
Source: Enrichr library Proteomics Drug Atlas 2023
Set type: proteins whose abundance changes after treatment with a compound
Resource: https://www.nature.com/articles/s41587-022-01539-0

Up-regulated or higher (144):
- ABCA3 (ATP binding cassette subfamily A member 3)
- ABHD18 (abhydrolase domain containing 18)
- ABRACL (ABRA C-terminal like)
- ADAM19 (ADAM metallopeptidase domain 19)
- ADCK1 (aarF domain containing kinase 1)
- ADGRE2 (adhesion G protein-coupled receptor E2)
- ADIRF (adipogenesis regulatory factor)
- AKR1C3 (aldo-keto reductase family 1 member C3)
- AP4S1 (adaptor related protein complex 4 subunit sigma 1)
- ARHGAP11A (Rho GTPase activating protein 11A)
- ARHGEF3 (Rho guanine nucleotide exchange factor 3)
- ARHGEF39 (Rho guanine nucleotide exchange factor 39)
- ARID5B (AT-rich interaction domain 5B)
- ATXN7L2 (ataxin 7 like 2)
- AUNIP (aurora kinase A and ninein interacting protein)
- AURKAIP1 (aurora kinase A interacting protein 1)
- BAG4 (BAG cochaperone 4)
- BAHD1 (bromo adjacent homology domain containing 1)
- BCL6 (BCL6 transcription repressor)
- BID (BH3 interacting domain death agonist)
- BIRC5 (baculoviral IAP repeat containing 5)
- BOK (BCL2 family apoptosis regulator BOK)
- CDC25B (cell division cycle 25B)
- CFD (complement factor D)
- CHAC1 (ChaC glutathione specific gamma-glutamylcyclotransferase 1)
- CHTOP (chromatin target of PRMT1)
- CIAO2B (cytosolic iron-sulfur assembly component 2B)
- CLASRP (CLK4 associating serine/arginine rich protein)
- CNEP1R1 (CTD nuclear envelope phosphatase 1 regulatory subunit 1)
- COXFA4 (cytochrome c oxidase associated subunit FA4)
- CPE (carboxypeptidase E)
- CRABP2 (cellular retinoic acid binding protein 2)
- CWC15 (CWC15 spliceosome associated protein)
- DCLRE1C (DNA cross-link repair 1C)
- DCTPP1 (dCTP pyrophosphatase 1)
- DDX19A (DEAD-box helicase 19A)
- DEPDC7 (DEP domain containing 7)
- DGKE (diacylglycerol kinase epsilon)
- DIXDC1 (DIX domain containing 1)
- DNAH8 (dynein axonemal heavy chain 8)
- DUSP6 (dual specificity phosphatase 6)
- EIF3C (eukaryotic translation initiation factor 3 subunit C)
- ELF4 (E74 like ETS transcription factor 4)
- ELOB (elongin B)
- ENO1 (enolase 1)
- EPB41L5 (erythrocyte membrane protein band 4.1 like 5)
- F2RL1 (F2R like trypsin receptor 1)
- FBXO31 (F-box protein 31)
- FBXW9 (F-box and WD repeat domain containing 9)
- FTSJ1 (FtsJ RNA 2'-O-methyltransferase 1)
- GJC1 (gap junction protein gamma 1)
- H1-2 (H1.2 linker histone, cluster member)
- H3-3A (H3.3 histone A)
- HELQ (helicase, POLQ like)
- HNRNPU (heterogeneous nuclear ribonucleoprotein U)
- HPCAL4 (hippocalcin like 4)
- ING4 (inhibitor of growth family member 4)
- IRF9 (interferon regulatory factor 9)
- ITGB3BP (integrin subunit beta 3 binding protein)
- JAK2 (Janus kinase 2)
- JRKL (JRK like)
- KIAA0825 (KIAA0825)
- KIAA1143 (KIAA1143)
- KLF13 (KLF transcription factor 13)
- KLHL42 (kelch like family member 42)
- KLHL5 (kelch like family member 5)
- KLK6 (kallikrein related peptidase 6)
- KMT2C (lysine methyltransferase 2C)
- LMX1B (LIM homeobox transcription factor 1 beta)
- LSM14B (LSM family member 14B)
- LYPLA1 (lysophospholipase 1)
- MAGEA2 (MAGE family member A2)
- MOB2 (MOB kinase activator 2)
- MRPL50 (mitochondrial ribosomal protein L50)
- MRPL51 (mitochondrial ribosomal protein L51)
- MRPS14 (mitochondrial ribosomal protein S14)
- MT1X (metallothionein 1X)
- MYBPC1 (myosin binding protein C1)
- NDUFA2 (NADH:ubiquinone oxidoreductase subunit A2)
- NDUFA3 (NADH:ubiquinone oxidoreductase subunit A3)
- NEK3 (NIMA related kinase 3)
- NFE2L1 (NFE2 like bZIP transcription factor 1)
- NOLC1 (nucleolar and coiled-body phosphoprotein 1)
- OASL (2'-5'-oligoadenylate synthetase like)
- PACRGL (parkin coregulated like)
- PDE2A (phosphodiesterase 2A)
- PET100 (PET100 cytochrome c oxidase chaperone)
- PIK3C2B (phosphatidylinositol-4-phosphate 3-kinase catalytic subunit type 2 beta)
- PITX1 (paired like homeodomain 1)
- PLEKHB1 (pleckstrin homology domain containing B1)
- POLE3 (DNA polymerase epsilon 3, accessory subunit)
- POLE4 (DNA polymerase epsilon 4, accessory subunit)
- POMP (proteasome maturation protein)
- PPTC7 (protein phosphatase targeting COQ7)
- PRELID3B (PRELI domain containing 3B)
- PSRC1 (proline and serine rich coiled-coil 1)
- PTRHD1 (peptidyl-tRNA hydrolase domain containing 1)
- PUS10 (pseudouridine synthase 10)
- RAB37 (RAB37, member RAS oncogene family)
- RABAC1 (Rab acceptor 1)
- RBM3 (RNA binding motif protein 3)
- RGN (regucalcin)
- RPL26 (ribosomal protein L26)
- RPL34 (ribosomal protein L34)
- RPL35A (ribosomal protein L35a)
- SARAF (store-operated calcium entry associated regulatory factor)
- SCNN1A (sodium channel epithelial 1 subunit alpha)
- SELENOK (selenoprotein K)
- SEPTIN7 (septin 7)
- SERPINE2 (serpin family E member 2)
- SESTD1 (SEC14 and spectrin domain containing 1)
- SEZ6L2 (seizure related 6 homolog like 2)
- SFI1 (SFI1 centrin binding protein)
- SIPA1L2 (signal induced proliferation associated 1 like 2)
- SLC25A36 (solute carrier family 25 member 36)
- SLC25A44 (solute carrier family 25 member 44)
- SLC43A3 (solute carrier family 43 member 3)
- SLC9A1 (solute carrier family 9 member A1)
- SMIM12 (small integral membrane protein 12)
- SNRPF (small nuclear ribonucleoprotein polypeptide F)
- SPC24 (SPC24 component of NDC80 kinetochore complex)
- SPIDR (scaffold protein involved in DNA repair)
- SPRTN (SprT-like N-terminal domain)
- TACSTD2 (tumor associated calcium signal transducer 2)
- TIMM10B (translocase of inner mitochondrial membrane 10B)
- TLE2 (TLE family member 2, transcriptional corepressor)
- TM7SF2 (transmembrane 7 superfamily member 2)
- TMEM129 (transmembrane protein 129, E3 ubiquitin ligase)
- TMEM192 (transmembrane protein 192)
- TOMM5 (translocase of outer mitochondrial membrane 5)
- TPM1 (tropomyosin 1)
- TSEN15 (tRNA splicing endonuclease subunit 15)
- UBE2L6 (ubiquitin conjugating enzyme E2 L6)
- UBXN1 (UBX domain protein 1)
- VSNL1 (visinin like 1)
- ZBTB44 (zinc finger and BTB domain containing 44)
- ZC3H6 (zinc finger CCCH-type containing 6)
- ZFHX4 (zinc finger homeobox 4)
- ZFYVE28 (zinc finger FYVE-type containing 28)
- ZNF160 (zinc finger protein 160)
- ZNF2 (zinc finger protein 2)
- ZNF317 (zinc finger protein 317)
- ZNF430 (zinc finger protein 430)
- ZNF805 (zinc finger protein 805)

Down-regulated or lower (145):
- ONECUT3 (one cut homeobox 3)
- FN1 (fibronectin 1)
- LRIG2 (leucine rich repeats and immunoglobulin like domains 2)
- ZNF263 (zinc finger protein 263)
- NEK2 (NIMA related kinase 2)
- RPAIN (RPA interacting protein)
- KDELR2 (KDEL endoplasmic reticulum protein retention receptor 2)
- DSCAM (DS cell adhesion molecule)
- BLOC1S3 (biogenesis of lysosomal organelles complex 1 subunit 3)
- ATXN7L3 (ataxin 7 like 3)
- RNF185 (ring finger protein 185)
- DTD2 (D-aminoacyl-tRNA deacylase 2)
- CYBRD1 (cytochrome b reductase 1)
- RFX7 (regulatory factor X7)
- DDX60L (DExD/H-box 60 like)
- ACTN1 (actinin alpha 1)
- PLEKHF2 (pleckstrin homology and FYVE domain containing 2)
- LMTK2 (lemur tail kinase 2)
- HSPA8 (heat shock protein family A (Hsp70) member 8)
- PPCDC (phosphopantothenoylcysteine decarboxylase)
- TPM4 (tropomyosin 4)
- ZNF490 (zinc finger protein 490)
- ALDH1A1 (aldehyde dehydrogenase 1 family member A1)
- F13A1 (coagulation factor XIII A chain)
- SET (SET nuclear proto-oncogene)
- CDX2 (caudal type homeobox 2)
- FAM53C (family with sequence similarity 53 member C)
- GALNT13 (polypeptide N-acetylgalactosaminyltransferase 13)
- NRXN3 (neurexin 3)
- ZG16B (zymogen granule protein 16B)
- SIDT2 (SID1 transmembrane family member 2)
- BBS9 (Bardet-Biedl syndrome 9)
- UBE2E1 (ubiquitin conjugating enzyme E2 E1)
- PET117 (PET117 cytochrome c oxidase chaperone)
- SUMO1 (small ubiquitin like modifier 1)
- NIPSNAP3A (nipsnap homolog 3A)
- AP1S2 (adaptor related protein complex 1 subunit sigma 2)
- DES (desmin)
- FOSB (FosB proto-oncogene, AP-1 transcription factor subunit)
- SLC25A30 (solute carrier family 25 member 30)
- ATP6V0A1 (ATPase H+ transporting V0 subunit a1)
- FAM241A (family with sequence similarity 241 member A)
- FUNDC1 (FUN14 domain containing 1)
- PLEKHA3 (pleckstrin homology domain containing A3)
- ALG6 (ALG6 alpha-1,3-glucosyltransferase)
- ZNF525 (zinc finger protein 525)
- LINGO1 (leucine rich repeat and Ig domain containing 1)
- PTPDC1 (protein tyrosine phosphatase domain containing 1)
- SLC26A11 (solute carrier family 26 member 11)
- YAF2 (YY1 associated factor 2)
- TTLL4 (tubulin tyrosine ligase like 4)
- CAPN6 (calpain 6)
- PLPP6 (phospholipid phosphatase 6)
- B2M (beta-2-microglobulin)
- FAM89A (family with sequence similarity 89 member A)
- NAPEPLD (N-acyl phosphatidylethanolamine phospholipase D)
- SPTB (spectrin beta, erythrocytic)
- TESK1 (testis associated actin remodelling kinase 1)
- SETDB2 (SET domain bifurcated histone lysine methyltransferase 2)
- MCOLN3 (mucolipin TRP cation channel 3)
- COMMD7 (COMM domain containing 7)
- SLC25A46 (solute carrier family 25 member 46)
- FGFR1OP2 (FGFR1 oncogene partner 2)
- NLRC3 (NLR family CARD domain containing 3)
- CHCHD4 (coiled-coil-helix-coiled-coil-helix domain containing 4)
- ASIC1 (acid sensing ion channel subunit 1)
- RAD52 (RAD52 DNA repair protein)
- GGT7 (gamma-glutamyltransferase 7)
- SLC17A5 (solute carrier family 17 member 5)
- ZXDC (ZXD family zinc finger C)
- FABP6 (fatty acid binding protein 6)
- KCTD12 (potassium channel tetramerization domain containing 12)
- AXIN2 (axin 2)
- RINL (Ras and Rab interactor like)
- MKNK2 (MAPK interacting serine/threonine kinase 2)
- TMEM179B (transmembrane protein 179B)
- EPDR1 (ependymin related 1)
- PSMC1 (proteasome 26S subunit, ATPase 1)
- SELENOI (selenoprotein I)
- HLA-B (major histocompatibility complex, class I, B)
- HERPUD1 (homocysteine inducible ER protein with ubiquitin like domain 1)
- MYO15A (myosin XVA)
- HIVEP1 (HIVEP zinc finger 1)
- PPP1R2B (PPP1R2 family member B)
- FBRSL1 (fibrosin like 1)
- ANTXR1 (ANTXR cell adhesion molecule 1)
- RMI2 (RecQ mediated genome instability 2)
- PIGL (phosphatidylinositol glycan anchor biosynthesis class L)
- ILF2 (interleukin enhancer binding factor 2)
- UROS (uroporphyrinogen III synthase)
- B9D1 (B9 domain containing 1)
- LMBRD1 (LMBR1 domain containing 1)
- NOVA1 (NOVA alternative splicing regulator 1)
- NHEJ1 (non-homologous end joining factor 1)
- ABCC3 (ATP binding cassette subfamily C member 3)
- SERPINI1 (serpin family I member 1)
- HYAL2 (hyaluronidase 2)
- XBP1 (X-box binding protein 1)
- CTDNEP1 (CTD nuclear envelope phosphatase 1)
- TCTN2 (tectonic family member 2)
- JOSD1 (Josephin domain containing 1)
- DIPK1B (divergent protein kinase domain 1B)
- AASS (aminoadipate-semialdehyde synthase)
- TRAF3 (TNF receptor associated factor 3)
- IFNGR1 (interferon gamma receptor 1)
- TNFRSF1A (TNF receptor superfamily member 1A)
- ZNF394 (zinc finger protein 394)
- PTMS (parathymosin)
- IFIT3 (interferon induced protein with tetratricopeptide repeats 3)
- HAX1 (HCLS1 associated protein X-1)
- EED (embryonic ectoderm development)
- KLHL17 (kelch like family member 17)
- FBXL8 (F-box and leucine rich repeat protein 8)
- LAMA3 (laminin subunit alpha 3)
- HOXA10 (homeobox A10)
- CUL9 (cullin 9)
- ZFAT (zinc finger and AT-hook domain containing)
- CMC1 (C-X9-C motif containing 1)
- DLG1 (discs large MAGUK scaffold protein 1)
- GLT8D2 (glycosyltransferase 8 domain containing 2)
- TNNC2 (troponin C2, fast skeletal type)
- TMEM106B (transmembrane protein 106B)
- LRP1 (LDL receptor related protein 1)
- SOD1 (superoxide dismutase 1)
- GORAB (golgin, RAB6 interacting)
- SAXO6 (stabilizer of axonemal microtubules 6)
- AFF3 (ALF transcription elongation factor 3)
- TMEM135 (transmembrane protein 135)
- FICD (FIC domain protein adenylyltransferase)
- ZNF600 (zinc finger protein 600)
- VPS54 (VPS54 subunit of GARP complex)
- SLC25A52 (solute carrier family 25 member 52)
- TYSND1 (trypsin like peroxisomal matrix peptidase 1)
- CTNND2 (catenin delta 2)
- CGNL1 (cingulin like 1)
- PLEKHH1 (pleckstrin homology, MyTH4 and FERM domain containing H1)
- MRPL52 (mitochondrial ribosomal protein L52)
- PROSER3 (proline and serine rich 3)
- IFITM3 (interferon induced transmembrane protein 3)
- ERBB4 (erb-b2 receptor tyrosine kinase 4)
- TAF1L (TATA-box binding protein associated factor 1 like)
- DNAH1 (dynein axonemal heavy chain 1)
- ZNF268 (zinc finger protein 268)
- PCNX1 (pecanex 1)
- INHBA (inhibin subunit beta A)

Gene set: Eniporide
